BRD-K90382497_GW-843682X_A375_24_h_3.33_um
Homo sapiens, Harmonizome dataset LINCS L1000 CMAP Signatures of Differentially Expressed Genes for Small Molecules

Set type: small molecule perturbation
Association: gene-small molecule associations by differential expression of gene following small molecule perturbation
Measurement: gene expression by L1000 assay

Increased expression (79):
P2RX5 EGR1 LRRC59 CXCL1 H2BC5 PRKAR2B HBEGF ASNS RAD23B ARL4A GARS1 H2BC7 WARS1 TFF1 GADD45A MAFF IL6 CDKN1A WWC2 GAL CBS G0S2 H2BC12 TRIB3 GADD45B
CCDC86 H2BC8 MT1E IFRD1 NUPR1 MT1M SOD2 CD55 CCL20 SLC7A11 CXCL2 ADRB2 CHAC1 CXCL3 FSTL1 JMJD6 P3H2 BCAT1 SDC2 PMAIP1 ADAMTS1 C2CD2 HIRA ODC1 KLF4
KCTD5 STAR BTG3 ATF3 EIF1 SLC7A5 CCN1 H2BC12L REXO2 PSAT1 ASS1 PPP1R15A IDO1 CITED2 HLA-DQA1 ARG2 NIBAN1 RGS10 DLC1 1060P11.3 FOSB CTSZ TFRC H2AC6 GDF15
CEBPG H2BC9 H1-2 TFF3

Decreased expression (113):
ACTA2, ADD3, AHR, AKR1B10, AQP3, ASPM, ATP1B1, ATXN1, BCHE, CCNE2, CCNF, CD59, CDC25B, CDCA4, CDK1, CEMIP2, CENPF, CLCA2, COL3A1, CPA3, CRYL1, CTSK, CXCL14, CYB5A, DCN,
DPYD, EEF1D, ERBB3, ERGIC3, ETV1, F2RL1, FAR2, FIS1, G3BP1, GAS7, GATM, GGH, GPAA1, GPSM2, H1-0, HLA-DPA1, HLA-DRA, HMGA2, HOPX, HOXA5, HPGD, HSPA1A, IFI6, IFIT1, IFITM1,
IMPDH2, ITGAV, KDM5B, KHDRBS3, KIF11, KRT14, KRT6A, KRT6B, LAPTM4B, LGALS3, LUM, LY6D, MAGED1, MARCKS, MARCKSL1, METRN, MGP, MKI67, MREG, NAV2, NISCH, NPIPB3, NREP, NUSAP1, OAS1,
P4HA2, PCP4, PDGFRA, PDZRN3, PERP, PLIN2, PLP1, PON3, PPP1R3C, PTPRZ1, PUF60, RACGAP1, RNASE4, ROBO1, S100A7, S100B, SELENOP, SERPINB3, SPARC, SPINK2, SPRR1A, SPRR1B, SPRR3, SQOR, SUCLG2,
SULF1, SVIL, TACSTD2, TMBIM6, TMEM45A, TOMM70, TOP2A, TOPBP1, TUG1, UBE2A, UBE2C, WASHC4, WWTR1
